Gene set: Cag encoded polyglutammine tandem repeats, PMC3303744 (Table9)
Species: Homo sapiens
Database: Enrichr library Table Mining of CRISPR Studies
Study: PMC3303744
Set type: hits from tables of published CRISPR screens

Genes (10):
- IRS1 (insulin receptor substrate 1)
- PRDM8 (PR/SET domain 8)
- FBXO11 (F-box protein 11)
- MED15 (mediator complex subunit 15)
- PRDM10 (PR/SET domain 10)
- ZFHX3 (zinc finger homeobox 3)
- ARID3B (AT-rich interaction domain 3B)
- NFAT5 (nuclear factor of activated T cells 5)
- POU3F2 (POU class 3 homeobox 2)
- USP7 (ubiquitin specific peptidase 7)
